5Mc 5Hmc Trophoblast Stem GSE116181 1
Mus musculus, Enrichr library RNAseq Automatic GEO Signatures Mouse

Study: GSE116181
Set type: genes differentially expressed between conditions of a GEO RNA-seq study

Up-regulated or higher (250):
Abcb1b, AC152063.15, Acta2, Actn1, Adamts15, Adgre5, Aebp1, Aff1, Ahnak2, Ak1, Alcam, Amotl1, Anxa1, Anxa3, Aoc1l1, Arhgap35, Arl4c, Ass1, Atxn1, Axl, B4galnt4, Bex3, Bgn, Bin1, Blcap,
Cald1, Capn2, Card10, Castor1, Cavin1, Cavin3, Ccn1, Ccn2, Ccn4, Ccnd1, Ccnd2, Cd44, Cd68, Cd81, Cdcp1, Cdh11, Cdk18, Cdkn1a, Cercam, Ckap4, Cldn4, Cldn6, Clic4, Clu, Cnn3,
Col12a1, Col18a1, Col1a1, Col1a2, Col27a1, Col3a1, Col4a1, Col4a2, Col5a1, Col5a2, Col6a1, Col6a2, Col6a3, Col7a1, Cpe, Cpt1a, Creb3l1, Crim1, Crlf1, Cryab, Csf1, Ctsa, Cyp11a1, Ddr2, Dennd4a,
Dkk3, Dpysl3, Eeig2, Ehd2, Emp1, Nbl1, Ets1, F3, Fabp3, Fbln2, Fbn1, Fbxo17, Fhl1, Fkbp10, Flna, Flt4, Fmo1, Fos, Gas6, Gas7, GM10040, Gm13394, Gm13889, GM9864, Gpc4,
Gpr179, Gpr50, Grem1, Gsn, Gstp1, Gtf2ird1, Gusb, Hdac6, Hmga2, Hmox1, Hs2st1, Hsd3b6, Hspa1b, Hspb1, Htra1, Ifitm3, Igf2r, Igfbp2, Igfbp3, Igfbp4, Igfbp6, Igfbp7, Itm2c, Itpripl2, Jpt1,
Lamc1, Lamc2, Large1, Lhfpl2, Lox, Loxl1, Loxl2, Loxl3, Loxl4, Lrrc32, Lrrfip1, Mdk, Mdm2, Met, Mgp, Mmp14, Mmp2, Mras, Msn, Msx2, Mthfd2, Mtrnr2l7, Myh10, Myl9, Myo5b,
Myof, Ndrg4, Ndst1, Neo1, Nfic, Nopchap1, Numbl, Osbpl5, Pacs2, Parp3, Pcolce, Pdgfa, Pdgfb, Phlda3, Plaur, Plod1, Plxna1, Plxna2, Pmm1, Prag1, Prkar1b, Prkcd, Prl2a1, Prl2c2, Prl2c3,
Prl3d1, Prl3d3, Prnp, Prrx1, Prss23, Ptgs2, Ptpn14, Ptprn, Rab15, Rab34, Rasl11b, Rcn1, Rnf149, Rnh1, Rpl15-ps3, Rpl3, Rps2-ps13, Rpsa-ps10, Rragd, S100a11, S100a4, Samd4, Scn1b, Sec24d, Selenon,
Serpinb9d, Serpine1, Serpine2, Serpinf1, Serpinh1, Sgk1, Spp1, Skil, Slc16a13, Slc1a4, Slc6a12, Smad3, Sparc, Srxn1, St3gal5, Star, Stom, Tagln, Tbx3, Tex13b, Tgm2, Thbs1, Thbs2, Thy1, Timp1,
Timp2, Timp3, Tmem43, Tmem63b, Tnc, Tnfrsf12a, Tnfrsf23, Tpm1, Trpv2, Tspyl2, Tuba1a, Tubb3, Uap1l1, Utrn, Vcan, Vcp-rs, Vgf, Vim, Vnn1, Wnt7a, Wnt9a, Zfp462, Zfp512, Zfp704, Zmat3

Down-regulated or lower (250):
Fkbp5, Cd82, Maff, Vsir, Prr5, Dock6, Gm10163, Cdca3, Kctd17, Nectin2, Sgpp1, Slc5a3, Pfkl, Dlx3, Top2a, Plekhg1, Cecr2, Eml4, Ifnar2, Zfp395, Rgma, St3gal4, Strip1, Gjb5, Dhrs3,
Gm7694, Prss8, Lonrf3, Gm2a, Sh3bp5, Nacad, Lipg, Dtx1, Rps18-ps5, Cenpf, Rgcc, Gm13841, Gapdh, Egln1, Niban1, Prl2b1, Xdh, Epn3, Rab6b, Wnk2, Pygl, Plcg2, Plpp3, Gata3, Srd5a1,
Eif4e3, Gdpd5, Fh1, Sema4c, Appl2, Cyth3, Tnfrsf9, Esam, Slc35f2, Frmd6, Egln3, Hbegf, Ccrl2, Fam78b, Elf3, Steap3, P4ha2, Myo1b, Nt5dc2, Nr6a1, Cpm, Cds1, Spred2, Gm8210, Tbc1d4,
Ubald2, Tk1, Rpl3-ps1, Odc1, Nrgn, Sdc3, Smtn, Igsf8, Ndrg1, Isg20, Ak4, Bend5, Trim8, Phactr1, Nkain1, Hunk, Epha4, Nucb2, Fam53b, Soat1, Pdcd4, Hsd11b2, Rab11fip4, Tmem14c, Pstpip2,
Entpd1, Rhox9, Arid5b, Creg1, Nostrin, Gab2, Efna1, Selenop, Got1, Palm, Pdk1, Tgfa, Neurl1b, Tmem229b, Prl3b1, Wipf2, Tex2, Ppp2r3a, Slc16a3, Meltf, Sema4d, Muc1, Hsd17b2, Slco4a1, Mif,
Gm28437, Impa2, Ada, Pcdh12, Fndc3a, Epb41l2, Degs1, Gnb4, Eva1a, Rnf145, N4bp2, Pgm2, Pappa2, Slc16a1, Plbd1, Plxnb1, Slc2a3, Emp2, Hs3st3b1, Dna2, Kmt2c, Cdh5, Ghrh, Tlr5, Upp1,
Spire1, Slc38a4, Stra6, Pdzd2, Prep, Adgrf5, Il10rb, 1700025G04Rik, Fthl17a, Galk1, Sack1d, Adam19, Extl1, Kitl, Tor3a, Rpl15-ps6, Fgfbp1, Mtus1, Rpl15-ps2, Plac8, Kit, Plxnd1, Plagl1, Smtnl2, Plcb4,
Rps18-ps6, Ldha, Fstl3, Magec2, Pnpo, Tfeb, Slc39a14, Pstpip1, Cux1, Mpzl1, Eno1b, Xlr3c, Spsb1, Satb1, Plpp1, Snap91, Apoc1, Mybl2, Gjb3, Polr3d, Myl4, Itih5, Hmgb2, Slc39a10, Ndufa12-ps,
Wnk3, AU015836, Pard6g, Lrrn4, A530016L24Rik, Vash2, Slc22a5, Zfp36l3, Mllt6, Akap1, Magi3, BC002163, Slc38a3, Cryl1, Rarres2, Ccdc170, Megf6, Atp2a3, Rcor1, Oaf, C2cd5, Lepr, C1qtnf1, Nos2, Fam117b,
Rassf2, Slc30a1, Lgals3bp, Rassf6, Ero1a, Gpi1, Sall4, Aqp3, Lpcat1, Fads2, Tpbpa, Alpl, Proser2, Chdh, Dmkn, Lin9, Aldoa, Fgfrl1, Prkch, Sos1, Cotl1, Gm15459, Hadh, Adss1, Hpcal1
